Gene set: BRD-K12343256_trametinib_BT20_3_h_1.11_um
Species: Homo sapiens
Database: Harmonizome dataset LINCS L1000 CMAP Signatures of Differentially Expressed Genes for Small Molecules
Set type: small molecule perturbation
Association: gene-small molecule associations by differential expression of gene following small molecule perturbation
Measurement: gene expression by L1000 assay

Increased expression (6):
- IGFBP7 (insulin like growth factor binding protein 7)
- LIMCH1 (LIM and calponin homology domains 1)
- LAMC1 (laminin subunit gamma 1)
- CKAP4 (cytoskeleton associated protein 4)
- TXNIP (thioredoxin interacting protein)
- HOXC6 (homeobox C6)

Decreased expression (33):
1060P11.3 AQP9 ATF3 BID CCND1 CHN1 COL11A1 COL6A2 CRABP1 CXCL8 DUSP4 EGR1 EGR3 F2RL1 FAS FOSL1 GAL GEM GSTT1 HBEGF IER3 KLK10 MAFF MYC PI3
PLAUR PRKAR2B RND3 SLC2A10 SMCO4 SORD TMEM176B TRD
